ERK5-IN-2_H4
Homo sapiens, Harmonizome dataset Tahoe Therapeutics Tahoe 100M Perturbation Atlas

ERK5-IN-2 perturbation in H4 cell line (Tahoe Therapeutics)

Set type: drug perturbation
Association: gene-drug perturbation associations by differential expression of gene following drug perturbation
Measurement: gene expression by RNA-seq

Increased expression (100):
IGFBP3 COL6A3 TGFBI PLOD2 HSP90B1 GBE1 AKAP12 COL5A1 EGR1 FNDC3B HSP90AB1 LDHA IGFBP5 BACE2 KYNU PPP1R15A VEGFA NAV2 P4HB SDK1 ASPH EEF2 CD44 SERPINE1 TIMP3
FLNA HSP90AA1 MSN ZC3HAV1 NFE2L1 FTH1 TRIO B2M MYH9 ZSWIM6 FN1 HDAC9 NLGN1 APLP2 KCNMA1 LRRFIP1 HIVEP2 RUNX1 TPM3 FNIP1 SLC2A1 SQSTM1 LOX PKM DTNA
ENO2 ADM BNIP3 SMAD3 HLA-A PDIA3 BNIP3L PHLDA1 MORF4L2 KTN1 MYO10 FAM13A MYOF YEATS2 ITGA3 PCBP2 P4HA1 MCL1 SYNE2 LOXL2 PLEC EXT1 MGAT5 PDIA6 AGPAT5
FAM219A APP HLA-B AGAP1 HDLBP VMP1 NCOR2 NDRG1 GFPT2 GPATCH2L TIMP1 VCL PPFIBP1 MACF1 SLC6A6 GNPDA1 NEDD4L SLC7A5 IFIT2 EEF1A1 JUN NAV1 ENO1 GLG1 SEC24A

Decreased expression (100):
HSPA5 TMSB10 AHNAK FTL CXCL8 MDM2 GARS1 GAPDH RPL35A PTMA NALF1 NAMPT RPS24 ARL6IP1 PJA2 CNOT2 ANKIB1 S100A6 PTPN12 STK17A OGA URI1 ZFAND3 SLC7A11 WSB1
CADM1 NF1 TMEM41B TXNRD1 GNB1 RPLP0 ATM IER3 RPL9 SMAP2 CDK13 MAP3K2 RHEB RPS21 NPEPPS ADAMTS6 CHCHD2 TAF1D NFE2L2 CEP95 RPLP1 BIRC2 MMP3 PTP4A2 JAK1
MKLN1 YES1 GNAS RAB18 HNRNPK PTX3 RPS6KC1 ZFR SLC25A36 YWHAZ RPL11 RPRD2 MYL12A RPL38 ANKRD17 LMNA RAD21 RPS23 SPAG9 LUC7L2 YWHAB XPO7 CBFA2T2 HMGB2 MAP1LC3B
PTGS2 RPS8 MBD5 WDFY1 KDM5B RLF SBF2 UBQLN1 NEK7 MARCHF6 CCM2 TNNC1 RPS25 SENP7 FBXW11 PPP2R2A USP3 RPL19 TMEM263 PREPL ARID4B XPO1 PTGES3 DNAJC6 KPNB1
